Organism: Homo sapiens
Source: Harmonizome dataset CMAP Signatures of Differentially Expressed Genes for Small Molecules
Set type: small molecule perturbation
Association: gene-small molecule associations by differential expression of gene following small molecule perturbation
Measurement: gene expression by microarray

Increased expression (99):
- AAMDC (adipogenesis associated Mth938 domain containing)
- ABAT (4-aminobutyrate aminotransferase)
- ABHD6 (abhydrolase domain containing 6, acylglycerol lipase)
- ALDH3A1 (aldehyde dehydrogenase 3 family member A1)
- APPBP2 (amyloid beta precursor protein binding protein 2)
- ART4 (ADP-ribosyltransferase 4 (inactive) (Dombrock blood group))
- ASAP3 (ArfGAP with SH3 domain, ankyrin repeat and PH domain 3)
- ATP2A3 (ATPase sarcoplasmic/endoplasmic reticulum Ca2+ transporting 3)
- ATP2B3 (ATPase plasma membrane Ca2+ transporting 3)
- BAAT (bile acid-CoA:amino acid N-acyltransferase)
- BCL2L1 (BCL2 like 1)
- BMP7 (bone morphogenetic protein 7)
- CACNG2 (calcium voltage-gated channel auxiliary subunit gamma 2)
- CBLIF (cobalamin binding intrinsic factor)
- CCDC81 (coiled-coil domain containing 81)
- CEACAM3 (CEA cell adhesion molecule 3)
- CEACAM7 (CEA cell adhesion molecule 7)
- CFAP68 (cilia and flagella associated protein 68)
- CHST7 (carbohydrate sulfotransferase 7)
- CMAHP (cytidine monophospho-N-acetylneuraminic acid hydroxylase, pseudogene)
- CNNM1 (cyclin and CBS domain divalent metal cation transport mediator 1)
- COL2A1 (collagen type II alpha 1 chain)
- CYP4F11 (cytochrome P450 family 4 subfamily F member 11)
- DCBLD2 (discoidin, CUB and LCCL domain containing 2)
- DCTN2 (dynactin subunit 2)
- DDR1 (discoidin domain receptor tyrosine kinase 1)
- DGCR5 (DiGeorge syndrome critical region gene 5)
- DRD2 (dopamine receptor D2)
- DSCR4 (Down syndrome critical region 4)
- DSTYK (dual serine/threonine and tyrosine protein kinase)
- EFNB3 (ephrin B3)
- ENPP1 (ectonucleotide pyrophosphatase/phosphodiesterase 1)
- EPHB2 (EPH receptor B2)
- EXOG (exo/endonuclease G)
- FGFR2 (fibroblast growth factor receptor 2)
- FZD3 (frizzled class receptor 3)
- FZD9 (frizzled class receptor 9)
- GHRH (growth hormone releasing hormone)
- GJA8 (gap junction protein alpha 8)
- GNB1L (G protein subunit beta 1 like)
- GOLGA2P5 (GOLGA2 pseudogene 5)
- GSPT2 (G1 to S phase transition 2)
- GULP1 (GULP PTB domain containing engulfment adaptor 1)
- HEMK1 (HemK methyltransferase 1, mitochondrial release factors N(5)-glutamine)
- HOXA4 (homeobox A4)
- HOXB3 (homeobox B3)
- IGFBP3 (insulin like growth factor binding protein 3)
- KLHL18 (kelch like family member 18)
- KRT14 (keratin 14)
- LAMP1 (lysosome associated membrane protein 1)
- LIMD1 (LIM domain containing 1)
- LINC01587 (long independently transcribed non-coding RNA 1587)
- LZTS1 (leucine zipper tumor suppressor 1)
- MAP9 (microtubule associated protein 9)
- MCAM (melanoma cell adhesion molecule)
- MS4A5 (membrane spanning 4-domains A5)
- MTARC1 (mitochondrial amidoxime reducing component 1)
- MYOD1 (myogenic differentiation 1)
- MYOM1 (myomesin 1)
- NCOR2 (nuclear receptor corepressor 2)
- NDUFA2 (NADH:ubiquinone oxidoreductase subunit A2)
- NFKB2 (nuclear factor kappa B subunit 2)
- ONECUT2 (one cut homeobox 2)
- PACRG (parkin coregulated)
- PALLD (palladin, cytoskeletal associated protein)
- PAWR (pro-apoptotic WT1 regulator)
- PCDHA5 (protocadherin alpha 5)
- PITPNM3 (PITPNM family member 3)
- PLA2G5 (phospholipase A2 group V)
- PMEPA1 (prostate transmembrane protein, androgen induced 1)
- PODNL1 (podocan like 1)
- PPP1R3A (protein phosphatase 1 regulatory subunit 3A)
- PTGER3 (prostaglandin E receptor 3)
- PVR (PVR cell adhesion molecule)
- RAB11B (RAB11B, member RAS oncogene family)
- RENBP (renin binding protein)
- RFPL1 (ret finger protein like 1)
- RFX2 (regulatory factor X2)
- ROR1 (ROR family WNT receptor 1)
- SH3BP1 (SH3 domain binding protein 1)
- SLAMF7 (SLAM family member 7)
- SLC11A1 (solute carrier family 11 member 1)
- SLC1A7 (solute carrier family 1 member 7)
- SLC6A20 (solute carrier family 6 member 20)
- SNRNP200 (small nuclear ribonucleoprotein U5 subunit 200)
- STXBP6 (syntaxin binding protein 6)
- TMEM242 (transmembrane protein 242)
- TMPRSS4 (transmembrane serine protease 4)
- TNFRSF25 (TNF receptor superfamily member 25)
- TPMT (thiopurine S-methyltransferase)
- TRPC7 (transient receptor potential cation channel subfamily C member 7)
- TSKS (testis specific serine kinase substrate)
- TSPAN2 (tetraspanin 2)
- ZBTB17 (zinc finger and BTB domain containing 17)
- ZNF133 (zinc finger protein 133)
- ZNF442 (zinc finger protein 442)
- ZNF688 (zinc finger protein 688)
- ZNF783 (zinc finger protein 783)
- ZNF814 (zinc finger protein 814)

Decreased expression (98):
- ABL2 (ABL proto-oncogene 2, non-receptor tyrosine kinase)
- ADGRD2 (adhesion G protein-coupled receptor D2)
- ALDOAP2 (ALDOA pseudogene 2)
- AP5S1 (adaptor related protein complex 5 subunit sigma 1)
- APOBEC3C (apolipoprotein B mRNA editing enzyme catalytic subunit 3C)
- BIRC3 (baculoviral IAP repeat containing 3)
- CACNB4 (calcium voltage-gated channel auxiliary subunit beta 4)
- CAMKMT (calmodulin-lysine N-methyltransferase)
- CCDC33 (coiled-coil domain containing 33)
- CCDC71 (coiled-coil domain containing 71)
- CFAP69 (cilia and flagella associated protein 69)
- CLGN (calmegin)
- COPG2IT1 (COPG2 imprinted transcript 1)
- CROT (carnitine O-octanoyltransferase)
- CTAGE9 (CTAGE family member 9)
- CYP2W1 (cytochrome P450 family 2 subfamily W member 1)
- DHRS3 (dehydrogenase/reductase 3)
- EHD3 (EH domain containing 3)
- FAM86C1P (family with sequence similarity 86 member C1, pseudogene)
- FBXL7 (F-box and leucine rich repeat protein 7)
- FBXO40 (F-box protein 40)
- FBXW4P1 (F-box and WD repeat domain containing 4 pseudogene 1)
- FCGR1A (Fc gamma receptor Ia)
- FRMPD1 (FERM and PDZ domain containing 1)
- GABRA4 (gamma-aminobutyric acid type A receptor subunit alpha4)
- GABRP (gamma-aminobutyric acid type A receptor subunit pi)
- GABRR2 (gamma-aminobutyric acid type A receptor subunit rho2)
- GID4 (GID complex subunit 4 homolog)
- GNRH1 (gonadotropin releasing hormone 1)
- GPR35 (G protein-coupled receptor 35)
- H1-6 (H1.6 linker histone, cluster member)
- HDAC7 (histone deacetylase 7)
- HOXA6 (homeobox A6)
- HOXD10 (homeobox D10)
- IBSP (integrin binding sialoprotein)
- IFT140 (intraflagellar transport 140)
- IFT54 (intraflagellar transport 54)
- IFT70A (intraflagellar transport 70A)
- IL12B (interleukin 12B)
- INO80D (INO80 complex subunit D)
- ITGA10 (integrin subunit alpha 10)
- KCNA6 (potassium voltage-gated channel subfamily A member 6)
- KCNK12 (potassium two pore domain channel subfamily K member 12)
- LIME1 (Lck interacting transmembrane adaptor 1)
- LIN7A (lin-7 cell polarity scaffold A)
- MAGEH1 (MAGE family member H1)
- MAP3K14 (mitogen-activated protein kinase kinase kinase 14)
- MAP3K8 (mitogen-activated protein kinase kinase kinase 8)
- MAP6D1 (MAP6 domain containing 1)
- MUC2 (mucin 2, oligomeric mucus/gel-forming)
- MUC6 (mucin 6, oligomeric mucus/gel-forming (gene/pseudogene))
- NME8 (NME/NM23 family member 8)
- NMUR1 (neuromedin U receptor 1)
- NPFFR1 (neuropeptide FF receptor 1)
- PACC1 (proton activated chloride channel 1)
- PARP11 (poly(ADP-ribose) polymerase family member 11)
- PDE12 (phosphodiesterase 12)
- PDLIM2 (PDZ and LIM domain 2)
- PIP (prolactin induced protein)
- PITX2 (paired like homeodomain 2)
- PLA2G3 (phospholipase A2 group III)
- PLAT (plasminogen activator, tissue type)
- PLCB3 (phospholipase C beta 3)
- PRDM12 (PR/SET domain 12)
- PROX1 (prospero homeobox 1)
- RAB33A (RAB33A, member RAS oncogene family)
- RAB40A (RAB40A, member RAS oncogene family)
- RABL6 (RAB, member RAS oncogene family like 6)
- RAC3 (Rac family small GTPase 3)
- RBFOX1 (RNA binding fox-1 homolog 1)
- RHBDF2 (rhomboid 5 homolog 2)
- RIGI (RNA sensor RIG-I)
- RPL23AP32 (ribosomal protein L23a pseudogene 32)
- SCRT1 (scratch family transcriptional repressor 1)
- SETD1A (SET domain containing 1A, histone lysine methyltransferase)
- SGCE (sarcoglycan epsilon)
- SGPP1 (sphingosine-1-phosphate phosphatase 1)
- SLC9A1 (solute carrier family 9 member A1)
- SLFN12 (schlafen family member 12)
- SLITRK5 (SLIT and NTRK like family member 5)
- SNAI1 (snail family transcriptional repressor 1)
- SRPX (sushi repeat containing protein X-linked)
- STARD13 (StAR related lipid transfer domain containing 13)
- SYNJ2BP (synaptojanin 2 binding protein)
- TFDP3 (transcription factor Dp family member 3)
- TIAM2 (TIAM Rac1 associated GEF 2)
- TMEM140 (transmembrane protein 140)
- UNKL (unk like zinc finger)
- UPK3A (uroplakin 3A)
- USP27X (ubiquitin specific peptidase 27 X-linked)
- YY2 (YY2 transcription factor)
- ZC3H3 (zinc finger CCCH-type containing 3)
- ZFHX3 (zinc finger homeobox 3)
- ZNF155 (zinc finger protein 155)
- ZNF345 (zinc finger protein 345)
- ZNF711 (ZFX family zinc finger ZNF711)
- ZNF747 (zinc finger protein 747)
- ZNF816 (zinc finger protein 816)

Gene set: Prestwick-864-2994
